Set: CPC009 A375 6H-BRD-K45205755-10.0
Species: Homo sapiens
Database: Enrichr library LINCS L1000 Chem Pert
Set type: genes differentially expressed after treatment with a drug or compound
Resource: https://clue.io/

Up-regulated or higher (37):
ABCA1 AMZ2 ANKRD12 APOE C2orf42 C5 CCNA2 CCND1 CD81 CDHR1 CGREF1 CLN3 DENR DICER1 EDEM2 ELP3 EP300 EPS15 ERG ERLIN1 FN1 GAP43 H4C4 HSPH1 IGHM
INVS KIF5C LOXL1 MELK MNAT1 PHGDH PKP3 POLE2 PTK2B RNF34 SGF29 SYNGR3

Down-regulated or lower (19):
NOL8 PHC1 AKR1C1 PRKCI TPD52L2 NPM1 HLA-DMA IPO7 IGFALS LPGAT1 MICALL1 LAX1 NPAS2 HUS1 DCAF6 ABCA5 GM2A TAF6 ABCA6
